Gene list: STRADA
Species: Homo sapiens
Database: Harmonizome dataset LINCS L1000 CMAP CRISPR Knockout Consensus Signatures
Description: STE20-related kinase adaptor alpha. The protein encoded by this gene contains a STE20-like kinase domain, but lacks several residues that are critical for catalytic activity, so it is termed a 'pseudokinase'. The protein forms a heterotrimeric complex with serine/threonine kinase 11 (STK11, also known as LKB1) and the scaffolding protein calcium binding protein 39 (CAB39, also known as MO25). The protein activates STK11 leading to the phosphorylation of both proteins and excluding STK11 from the nucleus. The protein is necessary for STK11-induced G1 cell cycle arrest. A mutation in this gene has been shown to result in polyhydramnios, megalencephaly, and symptomatic epilepsy (PMSE) syndrome. Multiple transcript variants encoding different isoforms have been found for this gene. Additional transcript variants have been described but their full-length nature is not known. [provided by RefSeq, Sep 2009] (NCBI Entrez Gene Database, 92335)
Link: https://ncbi.nlm.nih.gov/gene/92335
Set type: gene perturbation
Association: gene-gene associations by differential expression of gene A following perturbation of gene B
Measurement: gene expression by L1000 assay

Increased expression (249):
SERPINA1, DLK1, TMT1A, FGFR3, RGCC, PLK1, OPHN1, C2CD5, CDC42, CDH1, LTF, LEF1, SCGB2A1, TCTN2, ARID4A, MFAP2, ADD3, SELENOP, CXCL12, PROM1, HMGCS2, ID1, SLC26A2, PEG3, ID3,
H1-10, APOA2, BIRC5, CST3, MSX1, GNAQ, IGFBP2, KRT5, GPC3, NDFIP1, MAGEA3, CHI3L1, PLSCR4, IRF6, FBP1, GALNT6, UBE2S, GLTP, TFF3, SIRT3, PTCH1, EPB41L4B, CCP110, CDC20, SHTN1,
H1-0, SCD5, TADA2A, CMTM6, PLPBP, OXA1L, CYB561, LYZ, AK4, ITGA6, COG2, CRYL1, FTH1, ANP32E, CTSZ, GSTP1, TFDP1, PLEKHJ1, TAF15, MRPL23, PRMT1, RAB25, TUBB4B, ETFB, WEE1,
LTA4H, POLE2, DMD, MMP12, AKAP7, NHERF1, CLEC11A, BST2, GAS2L1, LIMA1, WFS1, MECOM, ABCD3, CHPT1, ESR1, LY75, G3BP1, DCXR, ATP5F1D, OLFM1, MAGEA12, CDH3, ASRGL1, CCNA2, F2R,
YWHAE, EPAS1, RPS6KA1, LIG1, CLDN10, TCF4, CNN2, NRN1, CSNK1E, CYP27A1, IQGAP2, LMNB1, MREG, CDCA4, HNRNPA0, MME, U2AF1, ZNF528, DLGAP5, NAP1L4, CTNNB1, ASH2L, RAD23B, PTGDS, FASN,
ATN1, MAP7, NDP, BGN, RNH1, KRT14, DRC9, RMI1, CBR3, SLC25A6, GUCY2C, IL17RB, SPRED2, CDCA3, AUTS2, MEX3D, MSRA, ENPP2, CSRP3, FBLN5, ZNF552, NEK2, PRR11, PEBP1, SERPINB9,
MYB, CEP43, INSIG1, GRAMD1C, ZFP36L2, NTRK2, SMCO4, SDC4, FBN2, DDHD2, AKR1A1, SERPINB5, HSDL2, RBBP8, HSD17B2, MAP2K6, ID4, ASF1B, SDC1, COL4A3, MANSC1, EXPH5, SLC2A3, LEFTY1, MEFV,
TRMT5, SEPHS1, SEH1L, ANP32B, GTPBP3, AGPAT2, TAGLN2, CD14, THYN1, ASCL1, GATD3, ZMYM2, PXMP2, PLEKHA5, PDGFRA, ACYP1, SFPQ, SERP1, IL2RG, MT1H, TMEM168, AHNAK, POSTN, NR1H3, PIP5K1B,
HEPH, EIF4B, RXRA, CD164, AHI1, ACVR1B, NOP53, FAM120A, F3, SPA17, TYRP1, CD3E, TDP1, HMGN1, NUCKS1, TPPP3, FCGBP, SH3TC1, PALMD, NDRG1, ALAD, SPARCL1, LDB2, ADAM28, ABHD2,
ICMT, MACIR, PRPF4, SMARCD2, PRKCSH, SORBS3, HOXC6, ARL6IP1, SCNN1A, ZNF264, TYMP, H2AC25, FOXM1, EPHX2, ENO1, DERA, DLST, EYA2, TBX3, MRC2, ANO1, SPON1, WNT5A, AFG3L2

Decreased expression (248):
NIBAN1 PCNA ASS1 HSPA1A HSPA6 AQP3 TFPI2 TXNDC9 AKR1C2 SERPINB2 CHAC1 PLN REG1A S100P SLC38A1 STK26 CCL20 BAG2 AKR1C1 H1-2 HDAC9 AKAP12 CYP1B1 LCN2 TMEM158
TGFBI SMAD3 FHL1 H2BC12 CRYAB CXCL8 WASHC4 OPN3 NKG7 PDZK1IP1 AKR1B1 SYNM PLAAT3 APOD PCOLCE2 PLAU UCHL1 NVL CFB CXCL1 HSPB8 PLK2 TENT5A CXCL5 DEGS1
GNG11 TNFRSF21 DDIT3 RNF167 CCND2 TARP DES CASP10 KCTD5 RIT1 MMP7 CCL4 CITED2 AKR1C3 CNIH4 TGFA ACTG2 PDE4D FCGR2B GPNMB IFRD1 SORBS1 CXCL11 GADD45A BID
CCL5 CSGALNACT1 GPRC5A CEACAM6 RRAGD GALNT14 IFI44L WT1 DNAJC6 IRS2 H2AC6 IFIT1 C21orf91 SERPINB8 MBL2 CPA3 INA GTPBP2 PDE10A CCN3 CD58 CYFIP2 ZBTB16 HERC5 COL11A1
SMAD7 LXN CREB3L2 PLPP1 PROCR EIF1AY QPCT RRM2 ANXA4 INAVA LIF GBA1LP PRKAG2 MX1 PCLAF RORA ASNS LAPTM4B PELO THBS2 BAG3 ADAM9 PMAIP1 GREM1 RGS2
HAUS3 TPSAB1 VCL ELF4 ANXA1 LSM5 IFI44 UXS1 PTPN4 CCL2 STK10 YBX3 ENDOD1 PAK1 LBH ATF3 STAT4 VIM GCNT3 GUCY1A1 MCOLN1 ATP6V1E1 MAP2K1 GLRX2 TNFRSF10B
ADH1B FOSL2 MYC MAP1LC3B SST ITGAM PANX1 PARP8 ITGA4 IL7R ACTA1 SLC30A1 UPP1 ADGRG2 PPP1R1A LDOC1 TMEM126B MICAL2 SUPV3L1 AMIGO2 FGB GNAS CDH6 WASF1 RNF144A
DCBLD2 ST6GALNAC5 SLC2A6 SLC38A2 KIF21B AAMDC SH3GLB1 TMEM43 ADGRL2 STX4 MXRA7 CTSA TIPARP NPTX2 NCAM1 RAB5B FCGR3B CLGN C1GALT1 LRP4 CFD ANKRD10 MICB OSR2 DUSP5
TPM2 PIK3CA MLLT11 SLCO3A1 PDE4DIP MMD GPR65 NCF4 NPC1 THSD7A JMJD1C TPBG CTH EPHA2 UBE2Q1 ATP8B4 IL10RA RPS4Y1 GPX3 CMAHP CCNG2 SIPA1 SNAI2 CHST12 CRISP3
IFIT2 ZNF12 NRBF2 COCH RAPGEF2 TNFSF4 SLC12A2 H2BC9 AMOTL2 TGFBR3 H2BC5 NR0B1 TES FNDC3B COXFA4 EGR1 NEU1 BTG3 BBX HEATR1 AADAC CNPY3 NELL2
